AIRE MUT MOUSE GSE12073 CREEDSID GENE 1172
Mus musculus, Enrichr library TF Perturbations Followed by Expression

Study: GSE12073
Set type: genes differentially expressed after knockdown, knockout, mutation or overexpression of the named gene
Resource: http://www.ncbi.nlm.nih.gov/geo/

Up-regulated or higher (255):
Aoc1 Caap1 Me1 Pacsin2 Clic4 Cyb5r4 Plekha2 Mreg Ift25 Fam107b Npc2 Micall1 Rpl18a Krt18 Zbtb18 SDR16C6P Ubd MARC2 Ankrd33b S100a13 Smim22 Ccser2 Poglut1 Bax Fcgbp
Spock3 Pip5k1b Mtarc1 Lypd8 Lrch1 Calcb Itm2c Tmem18 Pla2g4a Fau Dio1 Cstb Cytip Adgb Cdh17 Tstd1 Cat Rpl23a Tbata Hmgn3 Arg2 Vti1b CSF2RBP1 Pwwp3b Ncf1
Cxcl10 Rnf115 S100a6 Iglc2 Iscu Cdc42ep3 Mrpl13 Rgs17 Gramd4 Polg2 Pfn2 Ly9 Neat1 Has2 Lamp1 Krt79 Pgm2 Cdca7l Casp4 Il23a Nup85 Crip3 Pla1a Sephs2 Pde4b
Tkt Tmcc3 Nfkbia Irf1 Ccdc50 Adtrp Dleu7 Zc2hc1a Dnmt3l Ggh Cd52 Polr2k Ppm1h Lrat Resp18 Rpl38 Tafa1 Prkca Tmsb4x Antxr2 Nsmce1 Tnip1 Gcnt1 Creld2 Rfx5
S100a14 Ccdc88a Anxa10 Ptgs2 Rab8b Egr1 Ing1 Inpp5b Cnst Arsb Phc3 Zfand6 Ubc Kctd13 Pabpn1 Ccng2 Vbp1 Ogfrl1 Rasef Rps24 Krt8 Col14a1 Serpina9 Prpsap1 Serpinb9
Cept1 Rab29 N4bp2l1 Cox17 Dcxr Alcam Smpdl3a Itgb8 Tm4sf5 Calcrl Syn2 Rragc Atp6v1c1 Stx7 Bnip3l Hal Cd74 Oma1 Bnip3 Dpp10 Gpbp1 Prokr2 Sult1c2 Tet2 Pcbd1
Fam89a Ccl19 Rac2 Ehd1 Ank1 Mei4 Ctsh Rpl35 Msn Prnp Casp1 Rad50 Klf6 Rnf180 Sh3bgrl Dnajb9 Cd70 Vps26a Slc6a7 Hdc Abtb3 Rpl39 Pygl Il15 Rapgef2
Actn1 Zp2 Rps29 Hadh Use1 Ralgapa2 Mcfd2 Il13 Cyba Aebp2 Uba52 Myot Hdac9 Serpinb2 Eeig2 Nsmce2 Ifi211 Ndufc2 Atp6v0e Fscn1 Megf9 Kdm1b ERV3-1 Cttnbp2nl Il1rn
Nampt Fmnl2 Tnmd Snap91 Rbm7 Rps10 Slco5a1 Cox6b1 Rpl34 Gga3 Fabp4 Cdh9 Sncg Dap Fhip1a Aire Arhgap44 Serpinb7 Rnf19a Rap1a Fnbp1l Basp1 Gjb2 Cd200 Parm1
Rplp2 Gda Hagh Rpl32 S100a16 Psd3 Rps26 Csn2 Ccr6 Tmem176b Insm1 Il2rg Fgd5 Pkia Med10 Lad1 Rbms1 Dctn6 Sirt1 Ero1b Tvp23b Rnasel Rps28 Serpina7 Dusp16
Sgpp1 Slc24a4 Hamp Sh3bgrl3 Cr2

Down-regulated or lower (229):
Loricrin, Acat1, Actb, Adamdec1, Ahsp, Aipl1, Akr1a1, Anxa1, Anxa5, Ap1s3, Apex1, Arhgap11a, Arl1, Arl6ip1, Armcx2, Arpc2, Atp5f1a, Atp5f1b, Atp5mc3, Atp5pf, Bex1, Bhlhe22, Birc2, Bpifa1, Calm2,
Calml4, Calr, Cbfb, Ccl22, Ccnb1ip1, Ccnd2, Cct2, Cct5, Cct6a, Cct7, Cd24a, Cd40, Cd81, Cfl1, Cga, Cilp, CKMT1A, Cks2, Clca2, Clu, Cmas, Crh, Csf1r, CSN1S2AP, Cst3,
Ctps1, Ctsl, Cxcl1, Cxcl13, Cxcl2, Cxcl9, Cyb561, Cyc1, Ddit4, Dhx15, Dstn, Eef1a1, Eef1g, Eif4a2, Eif5a, Epcam, Fat1, Fbl, Flnb, Fth1, Gbp3, Gja1, Glul, Gng10, Gpx1,
Gstm3, Gtf2b, H19, H2az1, Hmgb3, Hmgn1, Hnrnpa0, Hnrnpab, Hsp90aa1, Hsp90ab1, Hsp90b1, Hspa1b, Hspa5, Hspa8, Hspd1, Hspe1, Iapp, Idi1, Ifi27, Ifi44, Ifih1, Ifit3, Ifitm3, Il5, Ivns1abp,
Jchain, Kctd12, Klrg1, Krt10, Krt20, Krt6b, Laptm4a, Laptm4b, Ldha, Ly86, Macroh2a1, Manf, Map1lc3a, Mdh2, Melk, Mettl9, Mki67, Morf4l2, Mpeg1, Mrfap1, Muc15, Ndrg4, Ndufs3, Nefl, Nme1,
Nme2, Nono, Npm1, Nr2f6, Nrep, Nts, Oaz1, Odc1, P4hb, Pabpc1, Pah, Paics, Papss1, Parp12, Parp14, Pcna, Pcp4, Pdia6, Pebp1, Plac8, Pmaip1, Ppa1, Ppia, Ppp1cc, Prdx1,
Prg4, Procr, Prpf19, Prrg3, Psma3, Psmb4, Psmb5, Psmd14, Psmd6, Psme2, Ptges3, Ptma, Rack1, Ran, Rars1, Reg3g, Reg4, Rheb, Rpl10a, Rpl13a, Rpl3, Rpl4, Rpl5, Rpl6, Rpl7a,
Rpl9, Rps11, Rps17, Rps19, Rps2, Rps27a, Rps3, Rps6, Rrs1, Rsad2, S100a8, S100a9, Saa1, SAA3P, Samd9l, Selenop, Serpine2, Set, Sgk1, Spp1, Slc25a3, Slc25a4, Slc25a5, Slc35b1, Slc40a1,
Snord47, Sprr2d, Sprr2f, Sptssa, Ssr3, Stmn1, Sumo1, T, Tac1, Taf13, Tcp1, Tdg, Tff3, Tgfbi, Timm23, Tmem45a, Tpm4, Trim25, Tuba1a, Tuba1b, Tubb2b, Upf3b, Uqcrc2, Vcp, Vnn1,
Vwa5a, Ybx3, Ywhae, Ywhaq
